# LJP007 A549 24H-dasatinib-10

Organism: Homo sapiens
Source: Enrichr library LINCS L1000 Chem Pert
Set type: genes differentially expressed after treatment with a drug or compound
Resource: https://clue.io/

Up-regulated or higher (28):
- AKR1C1 (aldo-keto reductase family 1 member C1)
- ALDOC (aldolase, fructose-bisphosphate C)
- CBR3 (carbonyl reductase 3)
- CDH1 (cadherin 1)
- CEACAM6 (CEA cell adhesion molecule 6)
- CYP1B1 (cytochrome P450 family 1 subfamily B member 1)
- DEPTOR (DEP domain containing MTOR interacting protein)
- DHCR24 (24-dehydrocholesterol reductase)
- FADS1 (fatty acid desaturase 1)
- FBP1 (fructose-bisphosphatase 1)
- FZD7 (frizzled class receptor 7)
- GPX3 (glutathione peroxidase 3)
- HPGD (15-hydroxyprostaglandin dehydrogenase)
- INSIG1 (insulin induced gene 1)
- LGR4 (leucine rich repeat containing G protein-coupled receptor 4)
- MATN2 (matrilin 2)
- NR3C1 (nuclear receptor subfamily 3 group C member 1)
- NSDHL (NAD(P) dependent 3-beta-hydroxysteroid dehydrogenase NSDHL)
- NTS (neurotensin)
- RAP1GAP (RAP1 GTPase activating protein)
- RETREG1 (reticulophagy regulator 1)
- RNF128 (ring finger protein 128)
- SFTPA2 (surfactant protein A2)
- SH3BP5 (SH3 domain binding protein 5)
- SLC25A36 (solute carrier family 25 member 36)
- SLC27A2 (solute carrier family 27 member 2)
- SULT1C2 (sulfotransferase family 1C member 2)
- TOX3 (TOX high mobility group box family member 3)

Down-regulated or lower (17):
CXCL1, EFEMP1, ELK3, EPHB2, GLIPR1, GZMA, GZMB, HSPA8, LGALS1, MMP9, RBP1, RGS2, S100A12, S100A9, TGFBI, TNFSF4, UBE2E3
